# CPC006 SKLU1 6H-parthenolide-20.0

Organism: Homo sapiens
Source: Enrichr library LINCS L1000 Chem Pert
Set type: genes differentially expressed after treatment with a drug or compound
Resource: https://clue.io/

Up-regulated or higher (81):
AAK1, AGRN, AMPH, ANO2, AP2S1, APLNR, APOE, ATP8B2, ATP9B, AURKA, BATF, BAZ2A, BTD, C11orf71, CALM3, CALU, CCDC59, CCNL2, CD44, CDK10, CEP104, CEP135, CHD5, COPZ2, DBH,
DICER1, DSG2, ELAC2, ERG, HNRNPA3, HSP90B1, ITGB3, IVD, JUN, KCNK5, KIF5C, LDLRAP1, LMX1B, LOC100507009, LOX, MAGEA8, MELK, MNAT1, NR0B1, NR0B2, NR4A3, NRIP3, NUDT21, NUSAP1, PGGT1B,
POLR1HASP, PRCP, PTK2B, RAD50, SASH3, TGFB2, TMCO1, TMEM97, TPI1, TRIO, UBE2C, UBE2L6, UCP3, ZKSCAN5, ZNF512B, ZNF783, ZNF787, ZNF79, ZNF839, ZNF84, ZNF93, ZNHIT1, ZNHIT2, ZNHIT3, ZNHIT6,
ZNRF4, ZP2, ZPBP, ZRSR2, ZSCAN12, ZYX

Down-regulated or lower (68):
EEF1D, DIP2A, TMEM230, ARID5B, CDC14B, RBCK1, B3GALT1, DRAM1, CD55, ABCE1, EP300, DNAH17, CSGALNACT2, ACTL7A, CENPS, CNOT4, APMAP, ST7, BASP1, PHKB, CACNA1I, CACNA2D1, CRB1, RAI14, P2RY14,
TNFRSF21, BCAP29, DHX9, GALR3, CEP85, ACAA2, PREPL, ANKRD12, SUGCT, ACTR5, ADI1, MATCAP2, CEP97, ARID4B, RXYLT1, ASMT, ARHGAP35, IMPDH1, PGGHG, ELAVL1, OXA1L, NNT, CCKAR, NSUN6, TES,
ABCD1, CHCHD7, CREB1, PRB1, PPP2R3C, DPYD, COPB2, CLN3, PPP1R17, STK25, ENPP1, ALDH3B1, ABHD5, CASKIN2, ASAP3, RUVBL1, APOF, FXR1
